Organism: Homo sapiens
Source: Harmonizome dataset PerturbAtlas Signatures of Differentially Expressed Genes for Gene Perturbations
Set type: gene perturbation
Association: gene-gene perturbation associations by differential expression of gene A following perturbation of gene B
Measurement: gene expression by RNA-seq

Increased expression (100):
SPOP, GRIN2A, IL7R, C3, CXCL14, TGM2, VCAN, CADM3, COLEC12, ITGA11, SULF2, CDHR1, KCNK3, RPS6KA2, COL6A2, NCAM1, ARHGAP22, C4B, COL12A1, PRLR, ACTG2, TENM2, FBXO32, SP6, ZNF467,
GREM1, KRT7, PERP, SARDH, SCARB1, ITGB5, TMEM40, ASS1, PDE10A, ABCA1, PODXL2, SACK1A, SEMA6B, MGST1, C1QTNF6, COL5A3, TACSTD2, FBXO2, MDFIC, CARD11, PWWP2B, CNN1, CRACR2A, LYNX1, APBA2,
CEBPD, NOTCH3, BCL3, INPP5D, COL1A2, EPHB3, GLP2R, NTN1, SACK1H, OLFML2B, C1R, TSPAN9, SBK2, GPRC5C, SFRP1, PSG5, FZD6, NUP210, DPYSL3, CLCA2, DPYSL4, PLEKHG4B, AFAP1L2, ZNF469, PTPRU,
APOL6, EFNA1, PCDHB8, KRT80, DDR2, MVB12B, WNT5B, LSR, KCTD12, SCN4B, ZNF320, MYL9, LAPTM5, PPM1H, GJA1, PLXNA2, ZNF43, ELAVL2, ORAI3, SVIP, ZFP36L1, BMF, FOS, ZNF93, SYPL2

Decreased expression (100):
- IGFBP3 (insulin like growth factor binding protein 3)
- ANTXR2 (ANTXR cell adhesion molecule 2)
- SERPINE1 (serpin family E member 1)
- ITGB8 (integrin subunit beta 8)
- SEMA3C (semaphorin 3C)
- LAMC2 (laminin subunit gamma 2)
- FBN1 (fibrillin 1)
- SMURF2 (SMAD specific E3 ubiquitin protein ligase 2)
- ADGRL2 (adhesion G protein-coupled receptor L2)
- KLF2 (KLF transcription factor 2)
- OLR1 (oxidized low density lipoprotein receptor 1)
- FBN2 (fibrillin 2)
- ADAMTSL1 (ADAMTS like 1)
- CD24 (CD24 molecule)
- NPPB (natriuretic peptide B)
- MPG (N-methylpurine DNA glycosylase)
- SORBS2 (sorbin and SH3 domain containing 2)
- FGF5 (fibroblast growth factor 5)
- FAT4 (FAT atypical cadherin 4)
- ITGA6 (integrin subunit alpha 6)
- WNT5A (Wnt family member 5A)
- ADAMTS1 (ADAM metallopeptidase with thrombospondin type 1 motif 1)
- TMPRSS15 (transmembrane serine protease 15)
- PDE1C (phosphodiesterase 1C)
- MME (membrane metalloendopeptidase)
- PRKCA (protein kinase C alpha)
- EPAS1 (endothelial PAS domain protein 1)
- NGEF (neuronal guanine nucleotide exchange factor)
- ADM (adrenomedullin)
- AHNAK2 (AHNAK nucleoprotein 2)
- FLRT2 (fibronectin leucine rich transmembrane protein 2)
- TJP1 (tight junction protein 1)
- NT5E (5'-nucleotidase ecto)
- LOXL2 (lysyl oxidase like 2)
- TUBB2B (tubulin beta 2B class IIb)
- DOCK4 (dedicator of cytokinesis 4)
- LAMC1 (laminin subunit gamma 1)
- FRMD6 (FERM domain containing 6)
- EMP1 (epithelial membrane protein 1)
- EPB41L4B (erythrocyte membrane protein band 4.1 like 4B)
- DGKI (diacylglycerol kinase iota)
- ABI3BP (ABI family member 3 binding protein)
- COL4A4 (collagen type IV alpha 4 chain)
- SLC38A4 (solute carrier family 38 member 4)
- ADAMTS5 (ADAM metallopeptidase with thrombospondin type 1 motif 5)
- TSPAN18 (tetraspanin 18)
- AHNAK (AHNAK nucleoprotein)
- TMOD2 (tropomodulin 2)
- ZFHX4 (zinc finger homeobox 4)
- PLXNC1 (plexin C1)
- CDH4 (cadherin 4)
- IL17RD (interleukin 17 receptor D)
- PRUNE2 (prune homolog 2 with BCH domain)
- NTM (neurotrimin)
- NRXN3 (neurexin 3)
- RNMT (RNA guanine-7 methyltransferase)
- SH3RF3 (SH3 domain containing ring finger 3)
- STXBP6 (syntaxin binding protein 6)
- SCN5A (sodium voltage-gated channel alpha subunit 5)
- RRM2 (ribonucleotide reductase regulatory subunit M2)
- CEMIP2 (cell migration inducing hyaluronidase 2)
- ABL2 (ABL proto-oncogene 2, non-receptor tyrosine kinase)
- RND3 (Rho family GTPase 3)
- TMCC3 (transmembrane and coiled-coil domain family 3)
- THBS2 (thrombospondin 2)
- SAMD5 (sterile alpha motif domain containing 5)
- ITGB4 (integrin subunit beta 4)
- RHOB (ras homolog family member B)
- H1-0 (H1.0 linker histone)
- ACKR3 (atypical chemokine receptor 3)
- NFIB (nuclear factor I B)
- USP9Y (ubiquitin specific peptidase 9 Y-linked)
- RASGRF1 (Ras protein specific guanine nucleotide releasing factor 1)
- CYTH3 (cytohesin 3)
- CLMP (CXADR like cell adhesion molecule)
- EYA2 (EYA transcriptional coactivator and phosphatase 2)
- BCR (BCR activator of RhoGEF and GTPase)
- NIBAN1 (niban apoptosis regulator 1)
- CAVIN2 (caveolae associated protein 2)
- LAMA3 (laminin subunit alpha 3)
- DSC2 (desmocollin 2)
- APBB2 (amyloid beta precursor protein binding family B member 2)
- RAB8B (RAB8B, member RAS oncogene family)
- INPP4B (inositol polyphosphate-4-phosphatase type II B)
- ADAMTS7 (ADAM metallopeptidase with thrombospondin type 1 motif 7)
- GAA (alpha glucosidase)
- ALDH1A3 (aldehyde dehydrogenase 1 family member A3)
- KCNH7 (potassium voltage-gated channel subfamily H member 7)
- PSD3 (pleckstrin and Sec7 domain containing 3)
- HSPG2 (heparan sulfate proteoglycan 2)
- PLXNA3 (plexin A3)
- RASEF (RAS and EF-hand domain containing)
- BMP4 (bone morphogenetic protein 4)
- MGLL (monoglyceride lipase)
- EGFR (epidermal growth factor receptor)
- CYP24A1 (cytochrome P450 family 24 subfamily A member 1)
- CNTNAP1 (contactin associated protein 1)
- LOX (lysyl oxidase)
- CDS1 (CDP-diacylglycerol synthase 1)
- TRPS1 (transcriptional repressor GATA binding 1)

Gene list: Perturb_2855_Mut_SPOP_SRP404927
Mut perturbation targeting SPOP in bronchial epithelial cell BEAS2B cell line (Study accession: SRP404927) (PerturbAtlas)
